CPC006 HEC108 6H-ym-155-0.31
Homo sapiens, Enrichr library LINCS L1000 Chem Pert

Set type: genes differentially expressed after treatment with a drug or compound
Resource: https://clue.io/

Up-regulated or higher (64):
- ABAT (4-aminobutyrate aminotransferase)
- ABCA1 (ATP binding cassette subfamily A member 1)
- ABHD4 (abhydrolase domain containing 4, N-acyl phospholipase B)
- ABL1 (ABL proto-oncogene 1, non-receptor tyrosine kinase)
- ADRA1A (adrenoceptor alpha 1A)
- ALX3 (ALX homeobox 3)
- ANXA4 (annexin A4)
- AP1M2 (adaptor related protein complex 1 subunit mu 2)
- APOE (apolipoprotein E)
- ARHGAP28 (Rho GTPase activating protein 28)
- ARID4B (AT-rich interaction domain 4B)
- ARL4D (ARF like GTPase 4D)
- ARSD (arylsulfatase D)
- ASIC2 (acid sensing ion channel subunit 2)
- ASMTL (acetylserotonin O-methyltransferase like)
- ATP5F1D (ATP synthase F1 subunit delta)
- BBS4 (Bardet-Biedl syndrome 4)
- CA12 (carbonic anhydrase 12)
- CACNA1I (calcium voltage-gated channel subunit alpha1 I)
- CALM3 (calmodulin 3)
- CAPZA2 (capping actin protein of muscle Z-line subunit alpha 2)
- CCKAR (cholecystokinin A receptor)
- CDH15 (cadherin 15)
- CDK6 (cyclin dependent kinase 6)
- CEP83 (centrosomal protein 83)
- CEP97 (centrosomal protein 97)
- CHRDL1 (chordin like 1)
- CHRNA9 (cholinergic receptor nicotinic alpha 9 subunit)
- COCH (cochlin)
- COL1A1 (collagen type I alpha 1 chain)
- COPZ2 (coat protein complex I subunit zeta 2)
- COX7C (cytochrome c oxidase subunit 7C)
- CREB3L1 (cAMP responsive element binding protein 3 like 1)
- DERA (deoxyribose-phosphate aldolase)
- DNAH3 (dynein axonemal heavy chain 3)
- EDEM3 (ER degradation enhancing alpha-mannosidase like protein 3)
- EIF4E2 (eukaryotic translation initiation factor 4E family member 2)
- EP300 (EP300 lysine acetyltransferase)
- EPHA3 (EPH receptor A3)
- FAIM (Fas apoptotic inhibitory molecule)
- FYN (FYN proto-oncogene, Src family tyrosine kinase)
- GAS2 (growth arrest specific 2)
- GJB5 (gap junction protein beta 5)
- GOLGB1 (golgin B1)
- GRN (granulin precursor)
- GTF2H3 (general transcription factor IIH subunit 3)
- IL16 (interleukin 16)
- KAT8 (lysine acetyltransferase 8)
- KLHL21 (kelch like family member 21)
- LAMB4 (laminin subunit beta 4)
- MIS18A (MIS18 kinetochore protein A)
- MPIG6B (megakaryocyte and platelet inhibitory receptor G6b)
- MYO1F (myosin IF)
- NAXD (NAD(P)HX dehydratase)
- NOTCH1 (notch receptor 1)
- NR0B2 (nuclear receptor subfamily 0 group B member 2)
- NUP133 (nucleoporin 133)
- PMP22 (peripheral myelin protein 22)
- PTK2B (protein tyrosine kinase 2 beta)
- RHOV (ras homolog family member V)
- SLC5A6 (solute carrier family 5 member 6)
- SYNGR3 (synaptogyrin 3)
- TMEM97 (transmembrane protein 97)
- UBR7 (ubiquitin protein ligase E3 component n-recognin 7)

Down-regulated or lower (29):
HIF3A MAGI1 KNOP1 USP22 ALDH3A2 MARS1 ATF5 EMX1 MAP2K2 B3GNT3 KLHL22 TXNRD1 EFNA4 NPM1 LILRB3 PTPRC ATP6V0E1 NRG1 DUSP7 ATP2A3 IFNA14 FAM120A DNAH6 HRH3 PRLH
FYN BABAM2 HLA-DQB1 ACO2
